LJP005 HCC515 24H-pelitinib-0.12
Homo sapiens, Enrichr library LINCS L1000 Chem Pert

Set type: genes differentially expressed after treatment with a drug or compound
Resource: https://clue.io/

Up-regulated or higher (85):
JUP, UFM1, STC2, MXRA5, GSTA1, SNHG32, ARMCX6, CD52, ASS1, SLC7A11, PRUNE2, SULF1, CDH1, GABARAPL1, SLC1A1, PIK3IP1, PSAP, ABAT, EIF4B, NOTCH1, SEL1L3, C1orf115, RAB9A, PDGFC, MTSS1,
TXNIP, CTSA, PDZK1IP1, KCNJ16, MAP1LC3B, SERPINF1, TPP1, IDH1, DDIT3, MME, MUC1, PCK2, CHAC1, ASAH1, CFB, HMOX1, KCNK1, CAPN1, SLC38A1, NMRK1, CCNG2, C1RL, NUPR1, MAGED2, SCNN1A,
AARS1, PLEKHF2, SERPINA1, ZNF91, DEFB1, GRN, ATF4, CBS, FTH1, PSAT1, SNCA, KLHL24, ASNS, VDAC1, ARMCX3, NEAT1, ADGRG1, SLC3A2, ATP2B1, PBLD, SORL1, GLUL, SHANK2, HERPUD1, DAB2,
ADIRF, BBS1, GSN, TRIB3, SLC7A7, SLC2A10, TSC22D3, IGFBP5, ABCG1, AHNAK

Down-regulated or lower (103):
CKS1B, BIRC5, GINS1, TIAM1, MATN2, TRIP13, CDK1, NCAPG2, RRM2, CENPA, TUBB3, DLGAP5, RANBP1, MAD2L1, BTG3, HELLS, MCM10, NEIL3, HJURP, MCM6, PLAT, ATAD2, KIF11, IER3, CENPU,
TOP2A, EZH2, TIMELESS, MCM2, CCL2, NUP107, SUV39H1, FEN1, CDC25A, NCAPG, TTK, CENPN, CEP55, GINS2, CDC45, MCM4, TLCD3A, PHLDA2, MELK, SRSF7, NDC80, ANP32E, TUBB4B, PRC1, ASPM,
ZWINT, RRM1, DUSP6, STMN1, SOX9, FOSL1, DDX3Y, H2AX, DTL, AURKA, TIPIN, POLE2, HPGD, PNMA2, SPC25, MCM5, LUM, MCM3, GTSE1, CCND1, MCM7, CDC6, CCNE2, PCNA, NCAPH,
ASF1B, HMGB2, MKI67, PCLAF, YKT6, GNA15, EXO1, RFC4, BUB1, PUF60, FANCI, TYMS, CXCL14, BOP1, VRK1, PSMD14, BRCA1, IL13RA2, CCNA2, HAT1, NOP56, FABP5, KIF18B, KIF14, ATP6V1D,
DHFR, AURKB, SNRPB
